Organism: Homo sapiens
Source: Enrichr library LINCS L1000 Chem Pert
Set type: genes differentially expressed after treatment with a drug or compound
Resource: https://clue.io/

Up-regulated or higher (43):
CD81, CDHR1, EP300, ASRGL1, AMT, NAXD, CDC14A, LOXL1, PTGDR, ALMS1, PTK2B, SNCA, DBH, CES2, ADAM20, CLEC4A, ADH5, SLC25A13, EDA, ITGA8, MISP, CLN3, PPARG, CREB1, PACSIN3,
CCR3, HTRA1, CLN5, ANKRD12, BTF3P11, C2CD5, GHR, ARHGAP25, AMZ2, CASKIN2, GRID2, B9D2, ERLIN1, EIF4B, CACYBP, CBLL1, IFNA2, AK2

Down-regulated or lower (14):
- BEX4 (brain expressed X-linked 4)
- BSPRY (B-box and SPRY domain containing)
- CDC42 (cell division cycle 42)
- CDK16 (cyclin dependent kinase 16)
- HROB (homologous recombination factor with OB-fold)
- JPT2 (Jupiter microtubule associated homolog 2)
- MOG (myelin oligodendrocyte glycoprotein)
- OGDH (oxoglutarate dehydrogenase)
- P2RY13 (purinergic receptor P2Y13)
- PTPN21 (protein tyrosine phosphatase non-receptor type 21)
- RFC5 (replication factor C subunit 5)
- ZNF783 (zinc finger protein 783)
- ZNHIT2 (zinc finger HIT-type containing 2)
- ZNHIT6 (zinc finger HIT-type containing 6)

Gene set: CPC015 MCF7 24H-way 170523-10.0
